# BRD-K76600600

Organism: Homo sapiens
Source: Harmonizome dataset LINCS L1000 CMAP Chemical Perturbation Consensus Signatures
Set type: small molecule perturbation
Association: gene-small molecule associations by differential expression of gene following small molecule perturbation
Measurement: gene expression by L1000 assay

Increased expression (199):
SFRP1, DAB2, DPP8, ADAMTS9, SEPTIN2, ACO1, EDN3, DCSTAMP, MATN2, ITK, RPL23AP32, TRIM38, APOE, CCL2, TGFBR3, SNTB2, TTC21B, ACSF2, FYN, NOD1, ADGRL3, TCN2, CD209, PLCG1, ECI2,
ZDHHC14, GCC2, SHTN1, EPB41L5, SEMA6D, DCP1A, GPRC5B, CS, LITAF, ERAP2, GALNT12, CPM, MICALL2, DNAJC10, FGD6, USP9X, SP140L, KLRB1, MYLIP, CTSC, RAB11A, MYO9A, CENPU, SLC35G2, SLC16A4,
PLEKHA1, SP110, KIR3DL1, NOX4, STARD3, MSRA, COBL, BMP1, SCCPDH, MDK, ARL5A, TRIP12, CPQ, GALNT11, HJURP, ACSL3, MITF, TMEM254, PIK3C2B, HGSNAT, EPS8, PRPSAP1, DCT, NFS1, IL17RB,
ERCC3, CCL13, RASA4, CREB5, ZNF510, SCAF4, RBBP7, CCDC71, CUL4B, POM121L2, TTLL3, AGAP1, CITED1, TCTN3, SLC25A40, C1orf115, LAMA1, ANAPC5, TAX1BP1, PRDM13, RALGAPB, TMBIM6, SULT1A2, GOLGA8A, GIGYF2,
TRAF1, PHF10, WRN, SEMA4D, STK25, GAGE1, SDHAP1, CLN8, HNRNPA1, RNF24, CD63, BLTP1, CXCL14, MED14, GPR153, PDCD6, FMO1, RETREG1, INPP4A, ALDH1A2, CTSK, PASK, PSD3, TRMT2B, QKI,
TNMD, ALDH9A1, EP400, TIAM1, PLTP, MAPK1, BPTF, PHLPP2, NR1H3, TRIM33, KDSR, USP6NL, GSDMB, PHYH, CTSA, DYNLT3, SULT1A1, BMX, PROCR, DENND4C, BTN2A2, A2M, NPAT, BIRC3, FNBP1L,
MRTFB, GPR137B, CPE, SYNRG, TACC1, ARSB, H2AC25, DHRS11, LRCH3, CST6, CREBZF, APOD, CYBRD1, BTBD18, PNISR, CD34, BBS4, POLR2J4, ARHGEF7, PTPRE, GAS7, CHRNA6, MBTD1, SUOX, COL9A3,
SLC25A5, RNF186, VCPIP1, SEMA3A, ACP5, CUL9, CUX1, LGSN, THSD7A, NEMP1, IL33, RHBDF1, ANK3, MSX1, CRAT, RNF125, CREG1, GTF2H2B, NINL, KLRK1, NSUN5P1, CCL22, KCTD9, ABHD6

Decreased expression (258):
APOBEC3A, PDS5B, SPRR3, SARS1, KRT24, C5, ABHD8, F2, KRT6A, TIMM17B, H2AZ2, SDC1, TLR5, GFI1B, FUT1, SPRR2B, ZNRD2, EIF4EBP1, RPH3A, FPR2, CFL1, BANF1, APBB1IP, GCNT4, ZPR1,
FCN3, KRT5, F9, AHSG, PTPRT, APCS, ARMC6, PHACTR1, SPRR1A, FFAR3, BORCS8, SLC27A5, SOX15, ZNF444, EXOSC5, PRKCI, IL36G, TREM1, PROC, CDK9, MAL, KRT6B, OR2H1, CYP2D7, SERPINC1,
KIF26B, ANGPT1, SLC15A2, MEGF9, SPOUT1, MZB1, RAP1GDS1, CFHR4, AKR1C4, YARS1, FTCD, NR1H2, WDR18, LILRP2, KCNK3, C8A, IGFALS, CFHR5, PACS1, EIF2B2, KRT16, FEV, C8G, CNOT3, VTN,
BMP10, CALY, BRMS1, FPR1, ATP8A2, FTH1, GATA4, TP63, IL1RN, APOA2, IL36A, MXD1, AVEN, CYP4F11, HSD17B6, ADH7, ITIH1, PON1, GPALPP1, GAST, CDC42EP3, LY6D, KHDRBS2, BSPRY, SLC12A6,
SEM1, FAM30A, DDX49, CBFA2T3, KRT13, FOXA2, DLGAP5, SRY, TNNC1, GAS8-AS1, TFR2, AEN, SPRR1B, STK4, TPRA1, PEA15, TACR3, SERPINF2, TES, STYXL1, ZNF185, GABRA3, CCT4, AGXT, ACTL6B,
SLC1A5, PYGM, SCN2A, SUSD4, DSG3, KCNA3, ASGR2, SERPINA10, LRRC8D, ADGRE3, KCTD15, PLG, SMYD3, RIMBP2, CYB561, POPDC3, TMPRSS4, MAT1A, MED20, TAGLN, HES2, DNAJB5, VWA1, KIF1A, CRISPLD2,
RASGRP2, BCAT2, NCLN, ZNF79, TOLLIP, JMJD4, CALCR, QDPR, BTBD2, ADAMTS8, PPP2R3B, C4BPA, CHST15, FFAR2, PMS2P4, MBL2, HPR, DMAC2, CLPB, ATRNL1, NOTCH1, GLRA2, NTRK1, NRG1, DHX34,
SLC13A4, ERBB4, OBI1, FOLR1, ADH1C, MTUS2, PI3, STK17B, SLPI, NLRP3, CELP, CLCN1, LILRA1, KCNK5, TRIB3, RFXANK, SERPINB2, WNT6, ADGRE2, ANAPC15, ZNF787, GADD45A, APOBEC2, ASGR1, SLC10A1,
CNPY3, FAT2, MAP3K20, ADCY8, MEST, MAPRE3, MRPS31, HAO1, CES1, WIZ, GABRR1, ARHGAP28, SYCP1, ZNF132, F11, ASNS, SOCS2, FKBP8, GJB5, PSMD5, AMIGO2, PRR4, ALPP, TTR, SCGB1A1,
NDOR1, RNF25, ZNF232, SMPX, GTF2F2, FAM216A, ADH1A, VGLL3, DEFB4A, MPPED1, HTR7, KCNQ1, GNRH2, PID1, NARS2, CPN1, LLGL1, TTLL12, RAB11B, DHPS, CAPN1, PPP1R15A, CBS, HPX, PTP4A3,
RCAN2, SLC22A7, PTGER2, RFPL2, HSPB3, NCS1, PAM16, ANGPTL3
